Set: CG-930
Species: Homo sapiens
Database: Enrichr library LINCS L1000 Chem Pert Consensus Sigs
Set type: genes differentially expressed after treatment with a drug or compound
Resource: https://maayanlab.cloud/sigcom-lincs/#/Download

Up-regulated or higher (250):
DSCC1, ANOS1, UCP2, SORD, KIF20A, NEFH, MYH10, PRDX2, ICMT, PRAME, CTPS1, FOXO1, KIF18B, SLBP, UNG, CKB, NT5DC2, PRC1, PKM, ASF1B, BACH2, CCNF, GPI, MCM3, PRKCZ,
POLA1, ABHD10, RRM2, RHOBTB3, CDC7, MCM10, VCP, GNE, GINS2, ANP32A, ATAD2, ACO1, LRP5, MSH6, CDC6, TOP2A, VDAC1, CENPM, ACP2, FEN1, CDC20, ORC1, GRHPR, GPD1L, PAQR4,
CHD7, MCM7, PRSS21, KCNJ16, CD40, NXN, SLC6A8, STMN1, PACSIN3, FASN, PVALB, DTL, AURKB, HHEX, EEF1A2, ACACA, GCAT, LMNB1, TNFRSF21, TMSB15A, CDC25A, MTCL1, CADPS2, ID3, NPY,
TAF15, RHOB, CADM1, CDK2AP2, GALNT2, PDHA1, EPHX1, MGP, NCAM1, DAG1, CENPU, LUM, FANCI, TRIP13, MCM6, TCIM, TSPAN13, HMGB1, APOL1, TK1, NASP, ASPN, NMU, HSD17B6, UNC13B,
LTBP3, BPHL, BLMH, ZBTB16, ACTB, DNM1, C9, CDK1, TMPRSS2, PURA, PAFAH1B3, HBB, MAP7, KLHL22, TUBG1, ALOX5, PDAP1, FPGS, TYMS, BRCA1, SLC25A4, TCL1A, SLC39A8, GGCX, UBAP2,
PAXIP1, GRIA2, CDC45, GCDH, WFDC1, EXO1, RANBP1, MCM5, GANAB, HNRNPA1, ROGDI, CCNE2, QDPR, POLD1, MMP12, CCNB2, RNASEH2A, RRM1, EZH2, ALDH1B1, TIMELESS, BIRC5, NCAPG2, LEF1, CCNA2,
LPCAT1, NPR3, DCXR, NCAPD3, IGLL1, FGFR2, RERE, NBL1, PMEPA1, ALDH5A1, KCNN2, PLA2G4A, DUT, MTHFD1, RFC5, ZWINT, L1CAM, CASP2, ATP6V0E2, GINS1, SFTPD, CSRP1, PFKFB3, SMARCB1, TLN1,
COL4A3, SLC25A11, CDT1, EFNA4, SLC4A4, COL9A2, DHFR, CUX1, TUBB, NEDD9, LIMCH1, POLA2, PARP1, MKI67, RPA2, GRB14, PLK1, GBP1, TACC3, THOP1, IDH2, ENPP2, COL11A1, TMEM106C, RABEP2,
CD19, GSTT2, CYP2A6, GYS1, CDK2, ESPL1, RFC3, IGFBP2, HACD3, TBC1D16, MCM2, SDF4, POP5, LIG1, SPC25, FADS3, FOXM1, CSRP2, MYBL2, TRIM28, GLCE, ATP10D, CD72, SPOCK1, FANCG,
RPS6KA1, PCLAF, CIAO3, SMCO4, ALDH4A1, KCNK3, PAX5, HPD, NUP85, SKP2, OSBPL10, CS, SHMT1, PCNA, ALDH6A1, SCNN1A, FAH, ABLIM1, MCCC2, MELK, SAE1, NQO2, AEBP1, TMEM243, CENPF

Down-regulated or lower (243):
ADM, ADORA2B, AHR, AKR1B10, AKR1C1, AKR1C2, AKR1C3, ALCAM, ALDH2, ANK2, ANXA1, ANXA5, APOD, AREG, ARHGAP12, ARHGAP26, ARHGEF2, ARMCX1, ATF3, ATF4, ATP2B1, ATP8B1, AZI2, B4GALT5, BEX1,
BHLHE41, CA12, CAB39, CALML5, CCL20, CCNA1, CD300A, CD36, CDC25B, CDKN1A, CEBPB, CFD, CGRRF1, CHI3L1, CHIC2, CHMP1B, CHRDL1, CHST15, CNIH1, COL14A1, COL1A2, COL6A3, CORO1C, CRABP2, CSGALNACT2,
CSTA, CTSK, CTSL, CXCL12, CXCL14, CXCL8, CYCS, CYP1B1, DCLK1, DDIT3, DDIT4, DDX21, DKK1, DNAJB14, DNAJB9, DOK5, DPYSL2, DSP, DUSP3, DUSP4, DUSP5, EIF1B, EIF5, ELOC, EMP1,
ENC1, EVI2A, F2RL1, FABP4, FAR2, FBLN2, FCGBP, FEZ2, FGF13, FN1, FOSL1, FOXG1, FRZB, FST, FTH1, G0S2, GADD45A, GALNT6, GEM, GHITM, GLS, GNAI1, GNAQ, HMOX1, HOPX,
HTRA1, ID4, IER3, IER5, IFRD1, IGFBP6, IL1RN, INAVA, ITGA6, JAM3, JUN, KCMF1, KCTD9, KLF10, KLF4, KLF5, KLK5, KRT1, KRT14, KRT5, KRT6A, KRT6B, LAMC2, LAMP5, LDOC1,
LGALS1, LGALS3, LY6D, LY96, LYZ, MAFB, MAFF, MAP1LC3B, MARCKS, MCTP1, MFAP5, MGLL, MMP1, MYOF, NPC1, NR1D2, NR3C1, NRP1, OSBPL1A, OSER1, PADI2, PAQR3, PDGFD, PDGFRL, PELI1,
PER2, PERP, PHLDA1, PI3, PIP, PKP2, PLAUR, PLCB1, PLIN2, PLK2, PLXNC1, PPM1B, PRNP, PRSS3, PTX3, RAP2A, RAP2B, RARRES1, RBM47, RGS4, RHOC, RIOK3, RND3, RNF11, RRAS2,
RSL1D1, S100A10, S100A14, S100A7, S100A8, S100A9, S100P, SAT1, SCG2, SEMA3C, SERPINB2, SESN1, SFN, SGCE, SKAP2, SLC2A3, SLC30A1, SLC7A11, SNAI2, SOS2, SOX9, SPAG9, SPART, SPATS2L, SPRR1B,
SPRR2B, SPRY1, SPRY2, SQOR, SQSTM1, SRC, SRPX, SST, STAP2, STC2, STEAP1, STK10, STRN3, TEX10, TFPI, TFPI2, THBS2, TIMM17B, TIMM9, TIPARP, TLK2, TMEM38B, TMEM45A, TNFAIP6, TNFRSF10B,
TOB1, TP53I3, TP63, TPBG, TRIM29, TSC22D1, TSPO, UCHL1, UFM1, VAT1, VIM, VPS26A, YME1L1, YPEL5, YWHAZ, ZBTB43, ZNF165, ZNF91
